# CRCGN009_HEPG2_24H:A23

Organism: Homo sapiens
Source: Harmonizome dataset Carcinogenome Chemical Perturbation Carcinogenicity Signatures
Set type: small molecule perturbation
Association: gene-small molecule perturbation associations by differential expression of gene following small molecule perturbation
Measurement: gene expression by L1000 assay

methyl parathion 2.5 um perturbation at 24 h in HEPG2 (Carcinogenome)

Increased expression (26):
- STIMATE (STIM activating enhancer)
- STK10 (serine/threonine kinase 10)
- ALDOC (aldolase, fructose-bisphosphate C)
- GPER1 (G protein-coupled estrogen receptor 1)
- CARMIL1 (capping protein regulator and myosin 1 linker 1)
- LCN2 (lipocalin 2)
- CCL2 (C-C motif chemokine ligand 2)
- NUDT9 (nudix hydrolase 9)
- CASP2 (caspase 2)
- SQOR (sulfide quinone oxidoreductase)
- MAPKAPK5 (MAPK activated protein kinase 5)
- INPP4B (inositol polyphosphate-4-phosphatase type II B)
- DCUN1D4 (defective in cullin neddylation 1 domain containing 4)
- HERC6 (HECT and RLD domain containing E3 ubiquitin protein ligase family member 6)
- PPARG (peroxisome proliferator activated receptor gamma)
- DYNLT3 (dynein light chain Tctex-type 3)
- LOC122526780 (uncharacterized LOC122526780)
- CYCS (cytochrome c, somatic)
- UBQLN2 (ubiquilin 2)
- MAP7 (microtubule associated protein 7)
- CEBPD (CCAAT enhancer binding protein delta)
- MAP3K4 (mitogen-activated protein kinase kinase kinase 4)
- PRR15L (proline rich 15 like)
- FOXJ3 (forkhead box J3)
- NSDHL (NAD(P) dependent 3-beta-hydroxysteroid dehydrogenase NSDHL)
- GDPD5 (glycerophosphodiester phosphodiesterase domain containing 5)

Decreased expression (21):
IARS2, NGRN, TLR4, PRPF4, OXA1L, TWF2, PCNA, ST6GALNAC2, VDAC1, MAPK13, CNDP2, TOR1A, TLE1, DDIT4, FBXO7, EIF5, MAP4K4, NR2F6, CCNH, PSMB7, EGF
